Organism: Homo sapiens
Source: Enrichr library LINCS L1000 Chem Pert
Set type: genes differentially expressed after treatment with a drug or compound
Resource: https://clue.io/

Up-regulated or higher (11):
CNMD, ARHGAP12, IGHM, FBXO9, DTL, CRB1, ACAA1, CYP2W1, ITGB3, ZC3H7B, EIF4B

Down-regulated or lower (9):
BRAP APOOL ATP8B2 INPP5D KRT31 ASGR2 NFX1 PLEKHH3 ITGA2B

Gene list: CPC015 MCF7 6H-brazilin-10.0
